# Oxaprozin_NCI-H2122

Organism: Homo sapiens
Source: Harmonizome dataset Tahoe Therapeutics Tahoe 100M Perturbation Atlas
Set type: drug perturbation
Association: gene-drug perturbation associations by differential expression of gene following drug perturbation
Measurement: gene expression by RNA-seq

Oxaprozin perturbation in NCI-H2122 cell line (Tahoe Therapeutics)

Increased expression (100):
PTMA, IMMP2L, TMSB10, PRRC2C, MKLN1, KMT2E, IGF2BP2, CTNNB1, PABPC1, S100A6, TFG, RPS25, MLLT10, FN1, POTEF, DSCAM, CEMIP, TSC22D2, RSRC2, PDK3, CDK13, BIRC6, SEMA4B, HNRNPA1, RPS4Y1,
ZNF292, NFAT5, HNRNPU, SERPINE2, ZSWIM6, ZFAND3, RPL9, HSPA5, PRELID2, DOCK7, TLK2, TMSB4X, SLMAP, KANSL1, DYRK1A, SLC2A3, CD109, HIVEP3, RPS8, AKAP9, GARS1, RAPGEF6, CALD1, GOLGA4, UBA6,
ANKIB1, HSPD1, PSD3, MYH9, IFRD1, SCD, PGK1, RNF145, MED13, TAS2R14, RPL15, CAPZA2, COG5, YWHAZ, MIER1, EIF3H, ENAH, ZEB1, FAM168A, RBM39, HSP90AB1, TRIM33, CTNND1, RBFOX2, RAB7A,
TNPO3, NAV1, QKI, RBM25, KDM3A, NPAS2, TPD52, VMP1, ITPR2, EIF1, KHDRBS1, KTN1, MT2A, TPI1, YEATS2, PAWR, USP3, SPARC, FAM222B, FNBP1, PPFIBP1, ALCAM, PDPK1, EPB41L2, SLTM

Decreased expression (100):
- HSP90B1 (heat shock protein 90 beta family member 1)
- PDE4D (phosphodiesterase 4D)
- GAPDH (glyceraldehyde-3-phosphate dehydrogenase)
- MXD1 (MAX dimerization protein 1)
- ELL2 (elongation factor for RNA polymerase II 2)
- MYO1E (myosin IE)
- ATP2C2 (ATPase secretory pathway Ca2+ transporting 2)
- LMO7 (LIM domain 7)
- KRT17 (keratin 17)
- IGF2 (insulin like growth factor 2)
- KYNU (kynureninase)
- BTG1 (BTG anti-proliferation factor 1)
- ITGA2 (integrin subunit alpha 2)
- HSP90AA1 (heat shock protein 90 alpha family class A member 1)
- LAMB3 (laminin subunit beta 3)
- MAST4 (microtubule associated serine/threonine kinase family member 4)
- CANX (calnexin)
- PLAUR (plasminogen activator, urokinase receptor)
- MGAT5 (alpha-1,6-mannosylglycoprotein 6-beta-N-acetylglucosaminyltransferase)
- MTUS1 (microtubule associated scaffold protein 1)
- MAP4K4 (mitogen-activated protein kinase kinase kinase kinase 4)
- BASP1 (brain abundant membrane attached signal protein 1)
- RIGI (RNA sensor RIG-I)
- MDM2 (MDM2 proto-oncogene)
- ANXA1 (annexin A1)
- ADAMTS6 (ADAM metallopeptidase with thrombospondin type 1 motif 6)
- BACE2 (beta-secretase 2)
- ATOSA (atos homolog A)
- MCTP2 (multiple C2 and transmembrane domain containing 2)
- ANO6 (anoctamin 6)
- APBB2 (amyloid beta precursor protein binding family B member 2)
- IFIT2 (interferon induced protein with tetratricopeptide repeats 2)
- DGKD (diacylglycerol kinase delta)
- DDX60 (DExD/H-box helicase 60)
- LAMC2 (laminin subunit gamma 2)
- ZC3HAV1 (zinc finger CCCH-type containing, antiviral 1)
- TEAD1 (TEA domain transcription factor 1)
- HECTD1 (HECT domain E3 ubiquitin protein ligase 1)
- MINDY2 (MINDY lysine 48 deubiquitinase 2)
- PHLDB2 (pleckstrin homology like domain family B member 2)
- SOS2 (SOS Ras/Rho guanine nucleotide exchange factor 2)
- RORA (RAR related orphan receptor A)
- FOXP1 (forkhead box P1)
- TJP1 (tight junction protein 1)
- HSPA8 (heat shock protein family A (Hsp70) member 8)
- F3 (coagulation factor III, tissue factor)
- PAG1 (phosphoprotein membrane anchor with glycosphingolipid microdomains 1)
- SEMA3C (semaphorin 3C)
- STC1 (stanniocalcin 1)
- TM4SF1 (transmembrane 4 L six family member 1)
- DOCK4 (dedicator of cytokinesis 4)
- CEACAM6 (CEA cell adhesion molecule 6)
- S100A10 (S100 calcium binding protein A10)
- ZC3H11A (zinc finger CCCH-type containing 11A)
- NPEPPS (aminopeptidase puromycin sensitive)
- SDC4 (syndecan 4)
- SP100 (SP100 nuclear body protein)
- RPS24 (ribosomal protein S24)
- ROBO2 (roundabout guidance receptor 2)
- HOOK2 (hook microtubule tethering protein 2)
- MAP3K20 (mitogen-activated protein kinase kinase kinase 20)
- CD44 (CD44 molecule (IN blood group))
- MORF4L2 (mortality factor 4 like 2)
- RPL34 (ribosomal protein L34)
- TAX1BP1 (Tax1 binding protein 1)
- H3-3B (H3.3 histone B)
- IFIT3 (interferon induced protein with tetratricopeptide repeats 3)
- SDCBP (syndecan binding protein)
- SOX4 (SRY-box transcription factor 4)
- CAMK2D (calcium/calmodulin dependent protein kinase II delta)
- LIMCH1 (LIM and calponin homology domains 1)
- KLF5 (KLF transcription factor 5)
- ABHD17C (abhydrolase domain containing 17C, depalmitoylase)
- CEACAM5 (CEA cell adhesion molecule 5)
- MACC1 (MET transcriptional regulator MACC1)
- ELF2 (E74 like ETS transcription factor 2)
- CD55 (CD55 molecule (Cromer blood group))
- SCFD1 (sec1 family domain containing 1)
- CHST11 (carbohydrate sulfotransferase 11)
- IER3 (immediate early response 3)
- ERRFI1 (ERBB receptor feedback inhibitor 1)
- TMOD3 (tropomodulin 3)
- NR3C1 (nuclear receptor subfamily 3 group C member 1)
- RPL35A (ribosomal protein L35a)
- SYNE2 (spectrin repeat containing nuclear envelope protein 2)
- DSPP (dentin sialophosphoprotein)
- NKD1 (NKD inhibitor of Wnt signaling pathway 1)
- LCOR (ligand dependent nuclear receptor corepressor)
- NAP1L1 (nucleosome assembly protein 1 like 1)
- SSBP2 (single stranded DNA binding protein 2)
- SHB (SH2 domain containing adaptor protein B)
- SRRM2 (serine/arginine repetitive matrix 2)
- FAM107B (family with sequence similarity 107 member B)
- SPTBN1 (spectrin beta, non-erythrocytic 1)
- ADM (adrenomedullin)
- SOD2 (superoxide dismutase 2)
- KLF7 (KLF transcription factor 7)
- SEPTIN9 (septin 9)
- NCOR2 (nuclear receptor corepressor 2)
- PELI1 (pellino E3 ubiquitin protein ligase 1)
